Gene set: amiodarone-4657
Species: Homo sapiens
Database: Harmonizome dataset CMAP Signatures of Differentially Expressed Genes for Small Molecules
Set type: small molecule perturbation
Association: gene-small molecule associations by differential expression of gene following small molecule perturbation
Measurement: gene expression by microarray

Increased expression (99):
- SPACA9 (sperm acrosome associated 9)
- LENEP (lens epithelial protein)
- WNT8B (Wnt family member 8B)
- CHRNA4 (cholinergic receptor nicotinic alpha 4 subunit)
- CD7 (CD7 molecule)
- PCDH1 (protocadherin 1)
- SUSD5 (sushi domain containing 5)
- LRRFIP1 (LRR binding FLII interacting protein 1)
- CNGB3 (cyclic nucleotide gated channel subunit beta 3)
- DMRT1 (doublesex and mab-3 related transcription factor 1)
- TSPY1 (testis specific protein Y-linked 1)
- SUGP1 (SURP and G-patch domain containing 1)
- SHANK2 (SH3 and multiple ankyrin repeat domains 2)
- PCDHB3 (protocadherin beta 3)
- SOX30 (SRY-box transcription factor 30)
- EPM2A (EPM2A glucan phosphatase, laforin)
- SC5D (sterol-C5-desaturase)
- ZHX3 (zinc fingers and homeoboxes 3)
- ZBTB7A (zinc finger and BTB domain containing 7A)
- TET3 (tet methylcytosine dioxygenase 3)
- KCNQ1 (potassium voltage-gated channel subfamily Q member 1)
- DRP2 (dystrophin related protein 2)
- GLI2 (GLI family zinc finger 2)
- GRIK3 (glutamate ionotropic receptor kainate type subunit 3)
- KRT19P2 (keratin 19 pseudogene 2)
- HLA-DPA1 (major histocompatibility complex, class II, DP alpha 1)
- CXCL2 (C-X-C motif chemokine ligand 2)
- HSPB6 (heat shock protein family B (small) member 6)
- ADGRE2 (adhesion G protein-coupled receptor E2)
- EDA (ectodysplasin A)
- E2F4 (E2F transcription factor 4)
- FGFR2 (fibroblast growth factor receptor 2)
- KCNMB1 (potassium calcium-activated channel subfamily M regulatory beta subunit 1)
- DDIT3 (DNA damage inducible transcript 3)
- MAU2 (MAU2 sister chromatid cohesion factor)
- CHGA (chromogranin A)
- DPYS (dihydropyrimidinase)
- TRD (T cell receptor delta locus)
- MRC2 (mannose receptor C-type 2)
- ATP2B3 (ATPase plasma membrane Ca2+ transporting 3)
- IFNB1 (interferon beta 1)
- HERPUD1 (homocysteine inducible ER protein with ubiquitin like domain 1)
- IRF5 (interferon regulatory factor 5)
- PDLIM3 (PDZ and LIM domain 3)
- POU6F2 (POU class 6 homeobox 2)
- VASH1 (vasohibin 1)
- MAF (MAF bZIP transcription factor)
- FRMD4B (FERM domain containing 4B)
- SELENOP (selenoprotein P)
- ALDOB (aldolase, fructose-bisphosphate B)
- RGS6 (regulator of G protein signaling 6)
- NR4A1 (nuclear receptor subfamily 4 group A member 1)
- TAAR5 (trace amine associated receptor 5)
- FLT4 (fms related receptor tyrosine kinase 4)
- ZNF440 (zinc finger protein 440)
- RB1 (RB transcriptional corepressor 1)
- HPR (haptoglobin-related protein)
- SFRP4 (secreted frizzled related protein 4)
- KRT23 (keratin 23)
- ARHGEF38 (Rho guanine nucleotide exchange factor 38)
- IL1RAPL1 (interleukin 1 receptor accessory protein like 1)
- SMR3B (submaxillary gland androgen regulated protein 3B)
- KCTD13 (potassium channel tetramerization domain containing 13)
- MEP1B (meprin A subunit beta)
- TBX5 (T-box transcription factor 5)
- PRKCE (protein kinase C epsilon)
- CDKL1 (cyclin dependent kinase like 1)
- GOLGA8A (golgin A8 family member A)
- CARD10 (caspase recruitment domain family member 10)
- APC2 (APC regulator of Wnt signaling pathway 2)
- NPAS3 (neuronal PAS domain protein 3)
- MYH7 (myosin heavy chain 7)
- OPRPN (opiorphin prepropeptide)
- PDE4D (phosphodiesterase 4D)
- HEATR6 (HEAT repeat containing 6)
- GZMK (granzyme K)
- DNAJB9 (DnaJ heat shock protein family (Hsp40) member B9)
- ATP2C2 (ATPase secretory pathway Ca2+ transporting 2)
- TGM1 (transglutaminase 1)
- HACL2 (2-hydroxyacyl-CoA lyase 2)
- RHBG (Rh family B glycoprotein)
- B3GALT2 (beta-1,3-galactosyltransferase 2)
- PROC (protein C, inactivator of coagulation factors Va and VIIIa)
- ATP6V0A2 (ATPase H+ transporting V0 subunit a2)
- CLCN7 (Cl-/H+ antiporter 7)
- RS1 (retinoschisin 1)
- SYMPK (symplekin scaffold protein)
- GPR31 (G protein-coupled receptor 31)
- LILRB3 (leukocyte immunoglobulin like receptor B3)
- FUT6 (fucosyltransferase 6)
- LIME1 (Lck interacting transmembrane adaptor 1)
- ADGRB2 (adhesion G protein-coupled receptor B2)
- ITGB1 (integrin subunit beta 1)
- HGF (hepatocyte growth factor)
- CBLIF (cobalamin binding intrinsic factor)
- GSTA1 (glutathione S-transferase alpha 1)
- NR4A2 (nuclear receptor subfamily 4 group A member 2)
- CYB5R2 (cytochrome b5 reductase 2)
- FAM149B1 (family with sequence similarity 149 member B1)

Decreased expression (96):
- AAAS (aladin WD repeat nucleoporin)
- ABCG2 (ATP binding cassette subfamily G member 2 (JR blood group))
- ACAD10 (acyl-CoA dehydrogenase family member 10)
- AFF4 (ALF transcription elongation factor 4)
- ANKFY1 (ankyrin repeat and FYVE domain containing 1)
- ARL14 (ARF like GTPase 14)
- ARMCX4 (armadillo repeat containing X-linked 4)
- ARRB2 (arrestin beta 2)
- BAG4 (BAG cochaperone 4)
- CA9 (carbonic anhydrase 9)
- CCDC85C (coiled-coil domain containing 85C)
- CCNJL (cyclin J like)
- CCS (copper chaperone for superoxide dismutase)
- CDC42EP1 (CDC42 effector protein 1)
- CDC7 (cell division cycle 7)
- CHST10 (carbohydrate sulfotransferase 10)
- CISH (cytokine inducible SH2 containing protein)
- CLDN15 (claudin 15)
- CMKLR2 (chemerin chemokine-like receptor 2)
- CORT (cortistatin)
- CYP7B1 (cytochrome P450 family 7 subfamily B member 1)
- DDX60 (DExD/H-box helicase 60)
- DMXL1 (Dmx like 1)
- DNAJC17 (DnaJ heat shock protein family (Hsp40) member C17)
- EML4 (EMAP like 4)
- ERAP2 (endoplasmic reticulum aminopeptidase 2)
- ERF (ETS2 repressor factor)
- EXTL3 (exostosin like glycosyltransferase 3)
- F3 (coagulation factor III, tissue factor)
- FAM110B (family with sequence similarity 110 member B)
- FAM186A (family with sequence similarity 186 member A)
- FKBP10 (FKBP prolyl isomerase 10)
- FUT1 (fucosyltransferase 1 (H blood group))
- GLDC (glycine decarboxylase)
- GPR4 (G protein-coupled receptor 4)
- GRTP1 (growth hormone regulated TBC protein 1)
- H1-0 (H1.0 linker histone)
- H2AC15 (H2A clustered histone 15)
- HAS2 (hyaluronan synthase 2)
- HIRA (histone cell cycle regulator)
- HOXA7 (homeobox A7)
- IFT81 (intraflagellar transport 81)
- IKZF5 (IKAROS family zinc finger 5)
- JAM3 (junctional adhesion molecule 3)
- JHY (junctional cadherin complex regulator)
- KLHL3 (kelch like family member 3)
- KLHL36 (kelch like family member 36)
- KMT5A (lysine methyltransferase 5A)
- LAMC3 (laminin subunit gamma 3)
- LIG4 (DNA ligase 4)
- LMNB1 (lamin B1)
- LMO7 (LIM domain 7)
- LOC257152
- LRP5L (LDL receptor related protein 5 like (pseudogene))
- LY6D (lymphocyte antigen 6 family member D)
- MRM1 (mitochondrial rRNA methyltransferase 1)
- MTERF1 (mitochondrial transcription termination factor 1)
- NABP1 (nucleic acid binding protein 1)
- NDP (norrin cystine knot growth factor NDP)
- NECAP2 (NECAP endocytosis associated 2)
- NME5 (NME/NM23 family member 5)
- NPM3 (nucleophosmin/nucleoplasmin 3)
- PALMD (palmdelphin)
- PATJ (PATJ crumbs cell polarity complex component)
- PCOLCE (procollagen C-endopeptidase enhancer)
- PLSCR4 (phospholipid scramblase 4)
- POLR1F (RNA polymerase I subunit F)
- R3HCC1L (R3H domain and coiled-coil containing 1 like)
- RAP1GAP2 (RAP1 GTPase activating protein 2)
- RARS1 (arginyl-tRNA synthetase 1)
- RHOB (ras homolog family member B)
- RHPN1-AS1 (RHPN1 antisense RNA 1)
- RIBC2 (RIB43A domain with coiled-coils 2)
- RPH3AL (rabphilin 3A like (without C2 domains))
- RWDD3 (RWD domain containing 3)
- SCN1B (sodium voltage-gated channel beta subunit 1)
- SCN8A (sodium voltage-gated channel alpha subunit 8)
- SIX1 (SIX homeobox 1)
- SLC25A23 (solute carrier family 25 member 23)
- SLC39A1 (solute carrier family 39 member 1)
- SLC4A8 (solute carrier family 4 member 8)
- SLC5A2 (solute carrier family 5 member 2)
- SPATA1 (spermatogenesis associated 1)
- SSBP3 (single stranded DNA binding protein 3)
- TBL1XR1 (TBL1X/Y related 1)
- TGFB3 (transforming growth factor beta 3)
- TGFBI (transforming growth factor beta induced)
- TRMT13 (tRNA methyltransferase 13)
- TRPC4AP (transient receptor potential cation channel subfamily C member 4 associated protein)
- YY2 (YY2 transcription factor)
- ZBTB22 (zinc finger and BTB domain containing 22)
- ZFP30 (ZFP30 zinc finger protein)
- ZNF137P (zinc finger protein 137, pseudogene)
- ZNF254 (zinc finger protein 254)
- ZNF358 (zinc finger protein 358)
- ZNF747 (zinc finger protein 747)
